Organism: Homo sapiens
Source: Harmonizome dataset LINCS L1000 CMAP CRISPR Knockout Consensus Signatures
Set type: gene perturbation
Association: gene-gene associations by differential expression of gene A following perturbation of gene B
Measurement: gene expression by L1000 assay

Increased expression (250):
CHAC1, EIF5, TM4SF1, CHI3L1, DSP, FTH1, SLC38A1, TIMM22, FN1, IPO13, SLC7A11, FKBP14, CST1, CXCL8, POLR2D, SPRED2, CNPY3, COL11A1, DDIT3, EMP1, CEMIP, AKR1C3, DUSP2, AMIGO2, ASNS,
GADD45A, LHFPL2, PECR, MICAL2, KRT14, KRT5, PSMF1, CXADR, SLC5A6, GFAP, SWAP70, RNF128, KRT7, ABCC3, COQ8A, VSNL1, LRRC15, MRPS10, LYPD1, EVI2A, NVL, CLCN4, IGFBP1, SKIC2, DYNC1I1,
KRT81, F2RL1, PLPPR1, ATP6V1D, NQO1, SNAI2, AHSG, PEG10, YPEL5, CST4, SERPINI1, MYRF, TGFBR2, BPHL, FGFR1, CTH, TSC22D1, COL9A2, MEA1, PENK, PSPH, SAT1, TIMP3, KYNU, SH3TC1,
SNAP25, ITCH, THBS1, SLC3A2, BIK, ACSL4, PERP, LIMS1, ACAN, RAMP1, ECM1, ENPP1, MRPS18A, TFF2, FAM117A, MAFF, ADO, CTSD, CD79B, POSTN, NEU1, ZNF544, KLK5, PITX3, GPR88,
ESM1, IL1RAP, AMDHD2, ZNF91, FOXA2, GAP43, PSEN1, HSPA1A, TFRC, POLDIP2, HDAC9, AREG, ARPP19, BTF3P11, TBL2, RAB29, RGS20, GNA15, BCAT1, PREB, TNFRSF12A, GALNT1, CTNNB1, TMBIM1, KRTAP1-1,
PDGFC, ENC1, ATP2B1, DKK1, ZNF430, ST18, KDM5A, SYT17, PIEZO2, WT1, MT3, OSER1, FGG, DLEU1, ELOVL5, EREG, YRDC, INHBA, AFP, SLC2A6, JAG1, H2AZ2, APOC1, ID3, CD7,
TNFSF4, APOA2, PHACTR1, ZNF415, TP53I3, PDCD10, CNOT4, TKTL1, CD2AP, DNAJC6, FGA, CA12, GPX2, TFDP2, GPN1, STC2, DKK4, LBH, PLPPR4, EHD1, MED20, GSTO1, ACTN1, CRIPT, EPHB6,
MOCS1, HOMER2, PTPN7, NUAK1, AKR1C2, APOH, SH3GLB1, LAMB3, RNF43, DOCK4, SDC4, HMOX1, PTPRO, SLC25A13, OSBPL10, HPCAL1, ARHGEF2, SCN2A, ATF3, PYGL, FOSL2, LRRC8D, LEF1, SMYD2, SFN,
JUNB, DOK5, SKAP2, PTK2B, H2BC12, GABRA5, ACOT9, CYRIB, TCIRG1, OSBPL3, RIOK3, STARD7, TOLLIP, EFNA1, HAS1, SLC38A2, GLA, GJA1, CDCP1, FLNB, ID1, CKAP4, RGS4, PLEKHF1, TXLNA,
TM4SF4, NTM, TBCC, HSPA13, E2F5, CTBS, BTG3, CYP17A1, MYC, SQSTM1, CTNND1, GNMT, MPC2, P3H2, HTRA1, TDP2, INA, EIF4E2, CDC42, AMBP, TALDO1, NPIPB3, SAR1B, SLC12A8, SLC38A6

Decreased expression (249):
LSM5, CXCL12, XPO7, NR2F2, PRDX2, SFRP1, GAS1, SSBP2, OLFM4, SPARC, CXCL14, FGF13, CEACAM5, RAD23B, LGALS1, IFITM1, IMPA2, CHRDL1, IGFBP5, TCN1, C1R, TNS1, FIS1, STOM, SLC24A3,
NFATC3, C1S, TFF3, AQP3, ANXA6, OLFM1, MGLL, C7, SLC6A8, TCIM, ALDH1A2, MAF, AKAP12, CCL19, TLE4, RUFY3, CADPS2, HERC5, KANK2, NFIB, TNC, H1-0, COL21A1, RNF167, RET,
MTUS1, TPBG, GATM, MGP, FHL1, KAZN, HSPB8, CXCL6, CDS1, NR2F1, SYNE2, FBXO11, OSR2, PDLIM2, KLF4, TMEM176B, TAF15, SAP30, TSPYL5, EEF1A2, TMSB15A, HPGD, TRIP6, CD93, TFF1,
SERPING1, PLTP, HSPA8, PLN, PDGFRL, FXYD6, ECHDC2, COL15A1, GSTA4, SRSF1, LMNB1, CHD9, PTCH1, TMEM47, FGL2, NDN, CELF2, MFAP4, FTO, HMGB3, SUB1, GREB1, ELAPOR1, PBX1, GOLM1,
ITIH5, HBB, SUCLG2, TFAP2C, MAT2A, RPS6KA2, IGF1, ALDH1A3, MAN1C1, COL14A1, PLEKHA5, PCGF2, GOLGA8H, PDLIM3, RGS5, EIF4B, PNISR, MARCKS, LGALS13, C1QA, CCP110, DST, GPM6B, AOX1, RTN2,
ADCY9, RBPMS, LANCL1, ICMT, SPARCL1, MSX1, NID1, MSRB2, PLCB4, ACKR3, RASA4, ACP5, IMPDH2, CDH1, TPPP3, HOXC6, FNBP1, PARM1, IFI16, GLG1, C1QB, ANKS1A, WDFY3, CTSC, CPE,
SOBP, FRZB, ERLIN2, ADH1B, LIG1, DLK1, TADA2A, SERPINA3, RAPSN, ETS2, KIF20A, AFF1, PTPRN2, UNC13B, NLGN4X, QPRT, SACS, SLC39A6, IL32, ARHGAP6, SERPINB9, SLC6A14, ALDH1A1, NTRK2, TYROBP,
RAMP3, A2M, IFITM2, WDTC1, CDC42EP4, CCL21, SEPHS1, FABP4, GOLGA8A, HNRNPA2B1, CD302, ATP8A1, DAG1, LONP2, BDH2, ACTB, ARID4A, CYRIA, C14orf132, LAMA2, FLRT3, TBX3, PTGER2, ARMCX1, SFTPB,
KBTBD11, LPCAT1, AMD1, SHMT1, NUP85, NRN1, S100P, METRN, MDFIC, PRMT1, PKIA, CYP2B6, FADS1, FBLN5, USP48, ENPP2, PITPNA, STK10, CRABP2, C2CD5, SNX1, LAMA4, PROM1, PTEN, SPON1,
GNAQ, RPS6KA1, MTMR11, MCAM, POMZP3, CELSR2, HNRNPA1, PRR7, IFITM3, GNA14, CD53, DNMT3B, LAMC1, NDNF, PELI2, RNASE6, CCN2, SERPINF1, IL13RA2, CHST1, CDKN1B, MMP3, JPT1, UBE2E1

Gene list: DUOX2
dual oxidase 2. The protein encoded by this gene is a glycoprotein and a member of the NADPH oxidase family. The synthesis of thyroid hormone is catalyzed by a protein complex located at the apical membrane of thyroid follicular cells. This complex contains an iodide transporter, thyroperoxidase, and a peroxide generating system that includes this encoded protein and DUOX1. This protein is known as dual oxidase because it has both a peroxidase homology domain and a gp91phox domain. [provided by RefSeq, Jul 2008] (NCBI Entrez Gene Database, 50506)
Link: https://ncbi.nlm.nih.gov/gene/50506
